ETS1 OE HUMAN GSE21129 CREEDSID GENE 2153 DOWN
Homo sapiens, ChEA3 benchmark signatures

Content: genes that go down after a single transcription factor is knocked out, knocked down or overexpressed (GEO study)

Genes (295):
ACP1, ACTG1, ADAM10, AHR, AIFM1, ALG3, ANKH, ANXA11, ANXA4, AP2M1, APOBEC3B, APOO, ASS1, ATL2, ATP11B, ATP13A3, ATP1A1, ATP2B4, ATP5F1A, ATP5F1B, ATP5F1C, ATP5PD, ATP6AP2, BNIP2, BRIX1,
C1QBP, CAMSAP2, CAND1, CAPNS1, CASK, CCDC3, CCDC47, CCNB1, CCNB2, CCND2, CCT2, CCT5, CCT6A, CD151, CD44, CD9, CDC23, CHCHD2, CKMT1A, CLDN1, CLPTM1L, COL5A2, COPB1, COPS2, CPD,
CPSF3, CRABP2, CS, CTNNA1, CTSD, CTSH, CXADR, CYC1, DCUN1D1, DCUN1D5, DDX1, DDX3X, DDX5, DHRS3, DHRS9, DLD, DNAJB1, DNAJB11, DNAJC21, DNM1L, DPM1, DUSP6, ECH1, ECHDC1, EFEMP1,
EFR3A, EGR1, EHF, EIF1AX, EIF3CL, EIF3K, EIF3M, EIF4A1, EIF4G2, EIF5AL1, EML4, EMP1, ERRFI1, FAR1, FLNA, FXYD3, GARS1, GCLC, GCNT3, GEN1, GJB6, GLOD4, GLUD2, GLUL, GMPS,
GOLPH3, GPI, GPNMB, GSR, GUSBP1, H1-4, H1-5, H19, H2BC14, H3C11, HADHA, HADHB, HBEGF, HCCS, HECTD1, HNRNPH1, HNRNPM, HPGD, HPRT1, HSPA1A, HSPA4, HSPA8, HSPA9, HSPB1, HSPD1,
HSPH1, IDH3A, IGFBP2, IL18, IL20RB, IMMT, IPO7, JAG1, JUP, KDELR2, KIDINS220, KIF23, KIF4A, KLK10, KLK11, KLK5, KPNA2, KRT13, KRT15, KRT17, KRT23, KRT4, KRT6A, KRT6C, KRT8,
LAPTM4A, LARP4, LDHA, LDHB, LDLR, LRRC59, LY6E, MAGED1, MAOA, MARCHF6, MARS1, MAT2A, MID1, MIR622, MPPED2, MRPL47, MTMR12, MTRR, NAA50, NADK2, NCBP2, NCOA3, NDUFB5, NHERF1, NIPBL,
NIPSNAP2, NNT, NSA2, NSUN2, NUP107, NUP155, OAT, ODC1, OPA1, P2RY1, P4HB, PA2G4, PADI3, PAFAH1B1, PARD6B, PARL, PAX9, PBX1, PCNA, PDCD4, PDIA3, PDIA6, PGK1, PGRMC1, PHB1,
PHB2, PIK3R1, PKP2, PLA2G4A, PLAT, PLP2, PLS3, PNPT1, POLA1, POLR2H, PPIAL4A, PPP2CA, PRKAR2B, PRNP, PRPF8, PRPS1, PSMA4, PSMA6, PSME3, PTGS2, PTK2, PTPRK, PUM2, QSER1, RAB21,
RABEP1, RBBP8, RCN2, RDX, RHOBTB3, RIPK4, RPL10, RPL35A, RPL39, RPL8, RPLP1, RPLP2, RPS6KA3, S100A10, S100A11, S100A14, SAT1, SDC4, SEMA3A, SERINC3, SESN3, SKP2, SLC1A3, SLC25A5, SLC35F2,
SLC38A1, SLC38A2, SLC3A2, SLC7A1, SLC7A5, SLIRP, SLPI, SMARCA1, SMC4, SMC6, SPINK5, SRSF1, SSBP2, SSBP3, ST13, SUB1, TARS1, TAX1BP3, TBC1D15, TBL1XR1, TCP1, TFRC, TIPARP, TM9SF3, TMEM123,
TMPRSS4, TMSB4X, TOP2A, TP63, TRA2B, TRIM29, TSPAN3, UBB, UQCRC2, USP11, USP9X, VAMP7, VMP1, VPS41, XPOT, YWHAB, YWHAE, YWHAQ, ZFR, ZMPSTE24
